# CPC020 VCAP 6H-BRD-K94173926-10.0

Organism: Homo sapiens
Source: Enrichr library LINCS L1000 Chem Pert
Set type: genes differentially expressed after treatment with a drug or compound
Resource: https://clue.io/

Up-regulated or higher (40):
SASH3, ASRGL1, CDHR1, SNCA, ARID5A, ADCY2, RBPJ, DCAF10, CBLL1, RFC2, DYNC2LI1, LILRB3, ARPP19, STXBP2, CCHCR1, COL8A2, RRP8, EIF4B, PPARG, DNTTIP2, JUN, EXOC1, C2CD5, IGFBP1, CYP2W1,
AKT1, CD55, TRIM13, RBM15B, B9D2, EPOR, CCL25, MAIP1, AAK1, ADH5, CPA4, GRID2, MNAT1, STX1A, DNAH9

Down-regulated or lower (10):
- CD320 (CD320 molecule)
- CNPPD1 (cyclin Pas1/PHO80 domain containing 1)
- EED (embryonic ectoderm development)
- MPP3 (MAGUK p55 scaffold protein 3)
- NABP1 (nucleic acid binding protein 1)
- NOP14-AS1 (NOP14 antisense RNA 1)
- NPRL3 (NPR3 like, GATOR1 complex subunit)
- PTPRK (protein tyrosine phosphatase receptor type K)
- RPL23AP7 (ribosomal protein L23a pseudogene 7)
- TAPT1 (transmembrane anterior posterior transformation 1)
